Organism: Homo sapiens
Source: Enrichr library LINCS L1000 Chem Pert
Set type: genes differentially expressed after treatment with a drug or compound
Resource: https://clue.io/

Up-regulated or higher (29):
- ALCAM (activated leukocyte cell adhesion molecule)
- AQP3 (aquaporin 3 (Gill blood group))
- AURKA (aurora kinase A)
- CADM1 (cell adhesion molecule 1)
- CAP1 (cyclase associated actin cytoskeleton regulatory protein 1)
- CDC20 (cell division cycle 20)
- COL6A2 (collagen type VI alpha 2 chain)
- DHRS2 (dehydrogenase/reductase 2)
- DKK1 (dickkopf Wnt signaling pathway inhibitor 1)
- DLK1 (delta like non-canonical Notch ligand 1)
- ENPP2 (ectonucleotide pyrophosphatase/phosphodiesterase 2)
- FLNA (filamin A)
- FOLR1 (folate receptor alpha)
- FSCN1 (fascin actin-bundling protein 1)
- GPM6B (glycoprotein M6B)
- ITM2C (integral membrane protein 2C)
- KRT14 (keratin 14)
- LGALS3BP (galectin 3 binding protein)
- NR1H2 (nuclear receptor subfamily 1 group H member 2)
- PHLDA1 (pleckstrin homology like domain family A member 1)
- PLK1 (polo like kinase 1)
- PRSS2 (serine protease 2)
- PYGB (glycogen phosphorylase B)
- S100A2 (S100 calcium binding protein A2)
- SERPINA5 (serpin family A member 5)
- SLC38A2 (solute carrier family 38 member 2)
- TGFB1 (transforming growth factor beta 1)
- TNFAIP2 (TNF alpha induced protein 2)
- TUSC3 (tumor suppressor candidate 3)

Down-regulated or lower (39):
ACOX2, ADGRF5, AKR1C1, ANG, ARHGDIB, BBOX1, DHRS3, DUSP11, DYNLT3, EFEMP1, ELANE, ELP5, EPS8, FABP4, GLUL, H4C3, KCNJ2, MAOA, MCM3, MDK, MGP, NOL3, NOX4, PHYH, PTGIS,
RNASE4, S100A8, SERPINE2, SLC16A4, SLC16A6, SLC75A1, SYNE2, TFPI, THBS2, TNFAIP8, TRD, TSPAN31, YBX3, ZFPM2

Gene list: LJP008 PC3 24H-GSK-461364-1.11
